Gene set: SLU7
Species: Homo sapiens
Database: Harmonizome dataset CM4AI KOLF21J CRISPRi Gene Perturbation Atlas
Description: SLU7 splicing factor homolog (S. cerevisiae). Pre-mRNA splicing occurs in two sequential transesterification steps. The protein encoded by this gene is a splicing factor that has been found to be essential during the second catalytic step in the pre-mRNA splicing process. It associates with the spliceosome and contains a zinc knuckle motif that is found in other splicing factors and is involved in protein-nucleic acid and protein-protein interactions. [provided by RefSeq, Jul 2008] (NCBI Entrez Gene Database, 10569)
Set type: gene perturbation
Association: gene-gene perturbation associations by differential expression of gene A following perturbation of gene B
Measurement: gene expression by RNA-seq

Increased expression (575):
PCDHGA5, TTLL11, STAC2, FAM228A, GALR3, CLCN1, ITGB1BP2, LMNTD2, APOBEC3H, AVP, MAGEL2, KCNK7, LDHD, NFE2, RUNX3, RRH, SCGN, AKR7L, TM4SF20, APLN, TAL2, CPED1, KLF5, GDA, IGSF6,
SLC22A25, SCN4B, ALAS2, MBLAC1, UPK1A, RUMY1, TRMO, LAMB4, ALOX15B, ABCA10, MYOM3, GIMAP4, FLI1, ABCA13, SCN3A, SERF1A, C11orf87, AMER2, FAM221B, VTCN1, CXCL2, SHCBP1L, FNDC7, CD1D, NANOS3,
CD177, TMEM176B, FZD4, TMIGD3, MUC6, TOMM20L, MRPL53, CFAP53, CLEC19A, VSTM2A, OR2AG1, TRPV2, ADAMTSL2, SCIN, MRC1, BANF2, NLRP7, ABCA4, PITX2, CHRM1, CD34, CFAP54, LRRIQ4, DNAH2, NPY,
FGF9, KCNK10, SDSL, HTR4, NALCN, FSCN3, OR51L1, AOC1, RLN3, MAGED4, ASAH2, CCDC38, SLC51B, OR5V1, LRRC61, HBZ, STOML1, GPT, LOC114841035, TTLL13, GPAT3, GNGT2, GBP3, RAG1, RHCG,
ELOVL3, DNAAF1, OR2T8, PDF, PLCZ1, LMNTD1, ABCC12, PROZ, DOK7, PCP4L1, SAXO5, SMIM36, FAM240B, CIMIP4, TEX53, LINC02268, DEFB109B, C1orf232, H2BK1, FYB2, SMIM31, LY6L, ODAPH, MPIG6B, FLACC1,
CABCOCO1, GPRASP3, FHIP2B, MYL11, MLANA, CNTN3, LRRN4CL, ERAS, FPR3, FAM153A, TBX22, CES3, KLHL35, FER1L6, GPR75, TMPRSS11D, SLC6A19, INHBE, RASL10A, NYAP2, SLC26A3, SERPINA10, SLC46A3, ACTRT1, ACTL8,
OR5H2, MMD2, GDF5, GDF6, OOSP1, S100P, AWAT1, ZNF575, S1PR5, OR2A12, SCRT1, AMHR2, CIMIP2B, OR8D4, CACNA1G, ARL5B, IL12RB1, IGFL2, CCNI2, TSLP, KCNA5, HHATL, NACA2, SPTBN5, INSM1,
ANKRD61, ESPNL, OTP, VAV1, KLF4, WFDC1, TFAP2B, PENK, FGR, TRADD, AQP4, ADORA1, APLNR, OR56A3, MYLK4, DCN, AMIGO1, NYX, KCTD19, CD27, NAT1, NAT2, MAMDC4, CCDC159, HFE,
BHMT, S100A14, PIH1D2, SPINK9, SMIM18, HPX, TTC9B, TTC22, PCDHA11, P2RX7, TNFSF8, GSDMA, DRC1, IL18, MUC16, TSNAXIP1, GOLGA8R, CPZ, IL40, CRYBA1, VWA3A, MAMLD1, MESP1, UTS2B, ACOX2,
CAGE1, ECE2, PTH2R, SPATA9, TAFA1, TMC7, RGS5, DDX60L, COL12A1, PRX, L1CAM, AFP, SLC51A, PEF1, ZNF687, ALDH5A1, DYNLT5, MAML3, GARS1, CDC42EP1, ISY1, TMEM102, ST6GALNAC3, GANAB, LSS,
TMEM203, GINS4, DACT1, CRLF1, GM2A, ARHGEF37, FCSK, TBL1XR1, TEKTIP1, GAS2L1, PLA2G15, SMYD2, C2CD4C, PMPCB, ZNF114, MYO5A, ATP1B1, PDGFRB, MATN3, CPT1B, GBA1, EDA, CRIP2, LHCGR, PARP10,
CILK1, SLC27A3, G0S2, SHANK2, KIAA0825, PSMD9, TOPBP1, BTRC, CC2D2A, RBM44, C6orf52, ATR, SLC25A27, PLPPR4, POLE, TATDN2, INSIG1, CD320, CMTR2, HMGCL, C14orf132, DGCR6L, DENND5A, TOMM22, AKR1C3,
SPATA7, MAP1B, SP3, RNF213, NUTF2, ITGAV, PJA1, FMR1, TMEM51, UNC13A, KXD1, ABAT, CHODL, FKBP15, FKBP1B, HMCN2, AP2M1, SLC50A1, MAPKAP1, P2RY6, FAM91A1, ZGLP1, ARHGAP4, ADRA2A, TMEM266,
RAB4B, TAGLN, ERVMER34-1, FEZ1, RNASEH2B, GCNT4, FIRRM, ZNF439, LOC107985101, HNRNPL, RNASEH2A, DCTN2, SMPD4, TRIM61, GPATCH2, ERBB3, SLCO2B1, EML2, TLCD3B, RBBP5, LOC124902436, ERGIC3, PITPNM1, MOB4, CLDN10,
FAM107A, NTS, ZNF394, CBLL1, WWP1, TIMM23B, AVPR1A, CTSL, EFNB3, ASIC4, KIFAP3, ADGRG6, PELI1, TMEM265, THBS2, NEURL1, TYW5, PSMD11, MAGI1, GPC4, JADE1, STRN3, ABLIM1, NPIPB7, ETFDH,
CDC37, ZNF777, UBAC2, GSE1, PPP1R21, B4GALNT4, CCDC97, NLGN1, LRRC1, RRP1, NPNT, DMXL2, POGLUT2, PNPLA6, OST4, CERT1, GPRC6A, PPM1G, RBM47, RAMAC, ZNF860, SEMA3B, SEMA3A, NHSL2, TMEM238,
KIF7, API5, SP2, DERL3, ASAP3, PRDM2, PRDM1, ZNF768, LRRC4C, NPL, FOCAD, DDX54, LEP, SECISBP2, MAP3K3, FLT1, GULP1, GAB3, CTPS2, EIF1AX, TSC22D3, GLRA2, ETNK1, RAB2B, MYL6B,
TTLL7, BRCA2, STX5, PLCG2, PSMD6, SIRAL1, PIK3IP1, GPAA1, B3GNT9, BCAT2, ANKAR, ZNF93, TET3, IGSF11, FGF13, TSEN34, MMP9, CCDC88B, NAE1, CGGBP1, RAB8B, MPZL2, FAM53B, TM9SF4, ACKR3,
ROR1, ANKRD35, KPNA3, CALML4, CDC42SE2, PDE5A, SKAP2, HACL1, WDR72, SNX12, SNX14, RANBP10, ZNF398, ALDH18A1, SETD1B, UBE2D2, MORC2, KCTD2, CCNC, ARRB1, EVI5L, PTPN1, FLCN, WDR77, CA3,
VRTN, THAP4, CPNE8, SREBF2, CDC123, CASP2, GBF1, TCF7L2, PPP1R18, CFL2, LUC7L2, EDEM3, NCOR1, DSG2, LRCH2, NME9, XDH, PHF6, SLC16A12, ZNF586, MAMSTR, CDCA8, HRH2, RNF13, MRPL19,
GFER, TGOLN2, ZNF141, SLC26A4, FBXL7, LDOC1, CREB3L2, FOXRED2, TRIM33, CACNA1C, NUDT2, STAMBPL1, GABRA5, JAK2, MED11, DNASE2, RABIF, HDIP1, HGH1, ORAI1, NOL9, CRIM1, CYP2U1, CAPS2, XKR5,
ABCF1, PKD1, SND1, SRPK1, USP46, KIRREL1, SRSF4, TSC22D1, RPL15, CRY2, CNTNAP1, C5AR1, TEKT2, CRNKL1, ZNF280D, DYNC1H1, VSIG1, CRLF2, BMP2, CCDC172, GMPS, PAMR1, RICTOR, TP53I13, ZNF148,
EZH2, TMEM230, PSPC1, TNK2, SLC15A2, TAGLN2, PPM1K, MINDY3, GRID2, ZFC3H1, TIFA, SSUH2, FERMT3, FBXW4, CNOT8, HUNK, ORC1, BEND3, EML1, ATP8A2, CEP290, GAB1, RRM2B, TAF1D, AATF

Decreased expression (1000):
FOS, AP4M1, CLDN19, TMC5, CNTD1, HCK, XG, ZDHHC11B, ARHGAP27, KPNA7, FRS3, ITLN2, WNT9A, STK31, HSBP1L1, KCNRG, COL16A1, BGLAP, UPB1, WDR81, ADAMTS4, SLC5A2, LGSN, TMEM190, PIRT,
FKBPL, CCDC163, CFAP100, CCDC196, PVALEF, RGS19, TMEM150C, NALF2, PREB, PCTP, SCN1B, PLXNA3, DIRAS1, PNPLA7, LRATD1, GUCD1, GPAT4, C16orf46, USP51, SLC6A9, PILRA, PDCD10, PTPRO, ETS2, KLHL20,
LMBRD2, BCL7C, SPSB3, TASOR, NTHL1, AGAP9, GCK, PNO1, LRRC4, ARL11, TRDN, DYNC1LI1, MYO10, SLC18A2, STIM1, NTNG1, RNF19B, TRIM52, GLE1, RXYLT1, XRN2, SPC24, NDUFB2, RPS8, EGLN2,
FOXP4, CYB5B, RAB11FIP2, ARHGEF4, TMEM97, ATP6V1B2, ASCC1, PIK3R3, CRYBG1, RAB11A, ERP44, TLL2, ABHD2, CDK5R1, CEP57L1, HYAL2, SHMT2, DNAJA3, PTPDC1, TCEAL8, RANBP3, AGMO, TANC1, MYCBP, ITGA8,
ITGA7, PHOX2A, CFH, SAGE1, RFPL4AL1, DMRTB1, MSMB, OR52N4, HOXA13, GALNTL5, KRTAP11-1, CT45A5, EVI2A, SLC18A3, STRC, TMEM255A, SYT5, MARCO, DRC7, SMPD1, TTC24, NPY2R, KRTAP1-3, KRTAP1-4, KRTAP1-5,
LGALS9C, SKA1, WNT10A, WNT10B, GJB6, KRTAP26-1, CPN2, KRT35, IL27, PLA2G2E, REG1A, SERPINB7, GPR149, SPTA1, COX5B, TMEM252, FOXF2, SCGB1C1, TYR, NMBR, NKX6-1, ORM1, ORM2, RD3L, HMGB4,
MNDA, CLEC1B, SPRR4, DCT, FLRT3, PRAC2, LYPD8, PSG6, PSG7, PSG4, PSG5, OR4F21, CTAGE8, OR8B8, LOC101929614, LHX2, RIF1, HIGD2B, IBSP, CA5A, HOXA7, SLC6A20, CTSG, GPR65, NT5C1A,
OTOP3, OR14J1, PRSS37, DLX3, RETN, NTN5, B4GALNT1, DEFA6, DEFA5, DEFA4, NRP1, MAGED4B, GSTA2, FCRL1, FCRL2, FCRL4, FCRLB, GFRAL, CD200R1, CPA1, SLC17A8, SLC4A3, MXRA5, ITGB2, KCNA10,
AICDA, FGG, FGA, FGB, CEL, KCNV1, OR4K13, AQP12B, PRPH, KLK3, IGF2, TEX12, C20orf141, C20orf144, EPGN, DNASE1L1, PROK1, FBXO47, FBXO40, LACRT, PDZRN4, P2RX1, CAPZA3, COL17A1, HELT,
KRT6C, IL19, ISL2, MS4A2, DNTT, SERPINA2, PPIAL4A, MUC17, OR52K1, GPR119, WNT7A, WNT7B, NUPR1, SCGB1D4, URAD, RPS27, DRD5, DRD2, ODF1, ODF4, CGB5, MAB21L1, ALDH3B2, CBX1, CLEC4M,
PAGE2, PAGE1, TBC1D9B, OR4A16, NPBWR1, TAF7L, TREH, SPATA3, CYP4F22, PKDREJ, TPSB2, SLC52A1, TMEM202, SLC6A17, FBP1, ADAM7, GOLGA6D, SLC32A1, RNASE12, PTF1A, VPS29, TIGD3, DNAJC14, TPSG1, EVX1,
DUOX1, CYP1A1, CYP2A6, SMIM24, ANKRD66, GCOM1, CTAGE4, QNG1, S100Z, CRYBB2, OR9A4, CLDN25, RETNLB, MTHFD2, SPATA31A1, POM121L12, ADORA3, OR2M3, ADGRA1, TNN, STK11, TESPA1, DKK4, CST7, CEBPA,
CEBPE, GP5, CTLA4, SLURP1, NPY4R, C20orf173, SLC13A1, OR10J5, HAMP, CNPY1, SHOX2, SYPL2, CYP8B1, CLIC3, DNAJB13, KRTAP19-3, PPIAL4C, KRTAP5-10, KRTAP5-11, AKR1B15, PRKACG, KCNK4, NEUROG1, CCL24, OR5T2,
FDCSP, EBF3, A3GALT2, KRT9, LRCOL1, VAX2, VHLL, DUSP21, APOD, NEK6, OR6X1, PYHIN1, OR6C75, OR6C74, KIR3DL1, BLID, ESAM, CLPS, KRT13, KRT12, PLA2G4E, CIDEC, ZNF479, FCN2, HSPB9,
BARHL2, IL12A, ZNF679, PRSS58, BPIFA3, SCP2D1, DMBT1, CALML6, PRR15L, C9orf57, FAM25A, CARD9, CARD6, TECRL, NUTM2F, ADGRF5, DAND5, USP17L1, ROM1, PPEF2, GH1, MT1B, MMP8, IRF2BP2, IRF2BP1,
TNRC18, ANXA8L1, KRTAP10-8, VCAM1, OR56B4, ANHX, LRRC74A, LRRC74B, ITPKA, LAMP3, NAT16, EPN3, TFDP3, CD84, DUOXA1, ABCD2, GRAP2, KCNH3, OR2H1, SYTL4, FOXP3, DNAJB2, C4BPA, C4BPB, OR2AE1,
EIF3CL, TMPRSS15, TEX36, PSG11, LHB, TGM4, TGM7, HEPN1, OR10G7, GUCA2A, SPDYE2B, HTN3, SSX7, SSX5, PYGM, PGPEP1L, TAS2R41, IFITM10, ANGPTL5, KCNK16, AHSG, KRT40, IL31, DNAH8, FOXB2,
TNMD, KRTAP9-8, KRTAP9-3, KRTAP9-7, LANCL3, OR4M1, MYOZ2, GGN, IL17C, NLRP4, NLRP3, ASCL4, C5orf46, DEFB125, DEFB123, MAGEC2, NEUROD2, BOD1L2, C14orf180, SPINT4, OR6B3, ANKRD30B, ISLR2, PITX1, ABRA,
OR9K2, FCGR3B, IGFN1, RHOJ, OR5A2, OR5A1, HOXB1, HOXB7, CTAG2, NR2F2, TMEM220, AMELX, EN2, PODN, CYP17A1, SMCO3, KRTAP4-8, KRTAP4-2, KRTAP4-4, KRTAP12-1, KRTAP12-2, WAC, OTOL1, FGF6, FGF5,
DDX53, NPB, KRTAP5-7, OR6J1, XAGE5, XAGE3, SLC10A3, SLC10A2, SLC10A6, KIAA1755, FAM9C, SLC22A4, HAND1, RTP3, NCR2, FAM181A, MYL2, CHRNB4, ACY3, OR4P4, AIPL1, THSD4, ATP1A4, ZAP70, AIRE,
NMS, TERF2, MPO, CYP26A1, OXT, KRT75, KRT76, LBX2, NAA11, C1R, HBB, SETSIP, LRRC63, ICOS, COPZ2, OR1D2, TRIM48, TRIM40, OCSTAMP, CBY3, CLEC5A, APOBR, CRP, CD68, PSCA,
PPIAL4D, OR52B6, SLC28A2, KCNIP3, MOGAT2, RAB21, LCN10, ARPP21, LRRC10B, TMEM71, TMEM72, OR1L1, TDRD1, ZNF518A, GNAT1, ZNF558, DEFB124, OR13C3, NKG7, TNFRSF9, GUCY2D, GUCY2F, SAMM50, TPSD1, PRAMEF25,
GADL1, RGL4, CYP4F11, TRPV6, POSTN, AVPR2, STRA8, TRAT1, PRAMEF4, OTUD6A, C16orf82, DTX3L, NXT2, GFI1, OR2W1, TRIM74, OR4S2, SSTR4, ATP1B4, ADH1A, MT1HL1, RSPO1, UCN2, ASB10, ASB17,
CBLB, LILRB3, LILRB2, SSMEM1, FAM156B, CSMD3, CD300LB, ARHGAP36, BMP8A, SLC15A5, MBD3L2, PDE7B, KCNJ5, KCNJ9, OR2J2, OR2J3, CSTL1, FOXR1, UCP1, MUC5B, OR4K1, GJB2, FOXI1, CCL1, CCL8,
CABS1, CXorf65, SLC25A47, OR10A5, AMTN, PEAR1, CRISP3, TBX18, RASA4B, OR2T27, SPESP1, DDN, TCHH, CASP5, CASP1, KRT28, KRT24, KRT25, UNC13C, OR2B2, OR2B3, SSTR1, C4A, HES7, TMEM151A,
TM4SF5, ZNF467, PKP3, SLC35G6, PCDHB4, OR4K17, PON1, ZNF662, UGT1A4, UGT1A5, UGT1A7, UGT1A3, MGAM2, CD160, TSGA10, ADIPOQ, KRTAP10-9, MAGEA3, MAGEA6, TRIM15, PGAM4, FABP1, PRELP, TXNDC8, OR10V1,
CD207, CELF6, CELF3, ASPDH, CD14, OR4F17, PRR23C, GNLY, SERPINA12, SCN2B, OR7A10, ZNF208, XAF1, DUXA, DUXB, ADGRE1, ADGRE3, RXFP3, RXFP2, SIGLECL1, SLC26A1, MAGEB16, SACK1C, SCG2, ZNF492,
ZSCAN5B, PROKR1, TREM1, TREM2, SLC5A9, MAP3K7CL, SLC6A5, ASB15, TIFAB, CLEC12A, GOT1L1, PDE6C, ALB, LILRA6, CYB5R2, SOX1, LY86, MAS1L, GTF2IRD2B, SPANXB1, CCKAR, FAM90A26, LAPTM5, COX4I2, SIX2,
KRTAP10-10, GJA3, TMEM14A, CFHR2, CFHR1, FOXL1, TARP, SRPX2, NDRG1, TSSK4, MBL2, TAS2R9, TAS2R7, ATP6V1B1, MEP1A, GUCA1A, FFAR2, DPF3, SPDYE6, BPIFA2, SNRPE, ISM2, DDX43, LIPC, GAGE2A,
OR5H6, OR4N2, OR4N5, RNASE4, PCDHA6, NKX2-2, NKX2-5, DTHD1, PRB4, OR1F1, PTPRC, MAP1LC3C, GGTLC1, APCS, AMY1C, DEFB1, C4orf17, MAGEB4, CLEC3B, PRPS1L1, CLDN8, MAL, OR2J1, PSAPL1, OR51B6,
FCER2, CBLN2, ULBP2, HOXC6, OR4F3, OR4F6, MSX2, TMCO2, GOLGA7B, ZIC4, CACNA1S, OR11A1, TGFBR3L, C1orf162, HAPLN2, OVOL3, F8A2, INAFM2, TLR8, ZNF772, GZMA, GZMB, GZMH, PGC, MIP,
SLAMF9, SLAMF6, SLC9A4, SLC9A3, LYLDT1, PRRT4, FAP, GLP2R, ZNF257, KCNT1, PRR18, IFNL1, IFNL3, FAM186B, BPHL, TUBB2A, PIWIL3, SPDYC, GKN1, GKN2, OR4Q3, PRR4, C2orf69, CCR1, ORC6,
PGLYRP3, UTS2, CLEC17A, GTSF1, LRRC3C, KRTAP6-1, PGA3, PGA4, VCX3A, OOSP2, IL7R, OR2D2, GDF2, ROPN1, FOXD4L4, FOXD4L5, ZNF683, SOAT2, LTB, LTA, CSF3, RNF186, MROH5, MS4A3, SYT15,
SLC22A8, ANAPC16, KL, GATA3, HNRNPCL1, TAF1L, HTR3B, HTR3C, OR2F2, C11orf21, ARMCX5-GPRASP2, IMPG2, LY6K, SPATA25, SERPINA1, GRAP, XKR3, GC, TTR, FOXC2, BDKRB1, RDH8, OR52K2, OR1C1, SLC25A2,
ACYP1, TRIM31, IQCF3, TMPRSS7, ANO9, SLC2A7, SLC2A2, OR6F1, SMLR1, PKD2L1, SPRR2G, SPRR2F, SPRR2B, SPATA31C2, SPATA31C1, KRT85, KRT86, STX19, FRG2C, OR2T7, OR51E1, KIR2DL4, HTRA4, SPI1, ACER1,
BNC1, ZG16, ADGRG3, VN1R4, POTEB2, MYH7, MYH4, GPR32, GPR35, CCER1, A4GNT, CMA1, RAX2, IFNA13, OR10H3, OR10H4, C3AR1, GBP2, OTOS, COQ8B, SEPTIN14, PABIR1, SQOR, VSIR, CFAP65,
GGTA1, TBC1D3G, DERPC, GMCL2, ASDURF, TMEM275, FAM237B, SMIM33, LBHD2, SMIM40, PYDC5, H2AL3, GK3, CCN4, TASL, MSANTD5, JAML, PCARE, CFAP157, DIPK1C, ERFE, CGB3, ODAD2, SOFU1, RTL3,
ATP5MGL, TMEM273, H2AC18, KLF18, FAM90A10, TPRX2, GARIN3, H1-7, TEX46, TERB2, TEX13C, H2BW2, STPG3, ARMH2, TEX13D, AKR1C8, EZHIP, H2AC19, SPDYE21, H3C3, NPY4R2, CENPVL2, RHEX, MCTS2, CTXND1,
SMIM45, H3C13, CFAP97D2, LOC128125822, LOC122526780, FAM246C, LOC124906010, LCE7A, TEX54, SYSRN, CIMIP3, TMEM217B, DEFB130A, NOTCH2NLB, CIMAP1C, LNCOG, CPNE8-AS1, TNS1-AS1, ADAMTSL4-AS2, DAAM2-AS1, WASL-DT, RNF228, SPDYE13, DPEP2NB, SPRR5,
FAM90A23, SMIM42, SPEGNB, KDM4F, SPDYE14, FAM90A7, FAM246A, ERLN, LY6S, SSU72L6, CIMAP1A, OR51C1, SCYGR5, SPATA31F3, SPMIP11, GOLGA6L25, H2BN1, SPADH, TMEM276-ZFTRAF1, FAM90A22, LOC122394732, LOC124909439, LOC124903185, LOC124901872, LOC122319696
